# CRCGN016_MCF10A.TP53.M_24H:E04

Organism: Homo sapiens
Source: Harmonizome dataset Carcinogenome Chemical Perturbation Carcinogenicity Signatures
Set type: small molecule perturbation
Association: gene-small molecule perturbation associations by differential expression of gene following small molecule perturbation
Measurement: gene expression by L1000 assay

diphenyl-p-phenylenediamine 100.46 um perturbation at 24 h in MCF10A.TP53.M (Carcinogenome)

Increased expression (12):
LAGE3 PCK2 EDEM1 RRS1 NUCB2 GNAI1 GRB10 POLE2 ACBD3 UBL4A DFFA KCNH2

Decreased expression (19):
PGAM4 ACOT9 ENOPH1 VAT1 MSN ABCF3 PPP2R5E GOLT1B HMG20B PSIP1 GRWD1 HSPA1A BASP1 COTL1 ASCC3 ANXA2 PTTG1IP GABPA ETS1
